Organism: Homo sapiens
Source: Harmonizome dataset LINCS L1000 CMAP Chemical Perturbation Consensus Signatures
Set type: small molecule perturbation
Association: gene-small molecule associations by differential expression of gene following small molecule perturbation
Measurement: gene expression by L1000 assay

Increased expression (235):
FBXL15, APOE, CAMK1, H2AC13, ACSM1, ASB13, DNAJC4, NME3, MZT2A, BAG1, BMP2, ST6GALNAC2, MGP, COX15, CGA, PIERCE1, LMX1B, SCAND1, STK16, FGF17, NFKBIA, SLC16A6, PPP4C, CYBA, PIGQ,
PEX5, FZD2, ZNF91, RALY, FBXO2, INO80B, NUDT18, GLB1L, PRDM16, DEXI, EMP3, PSTPIP1, RELB, NOD1, C2CD2, ELMO3, RGR, BCL7A, HS1BP3, ENDOG, SCNN1D, DPM2, SNTA1, CLSTN3, LCN1,
STK39, FUZ, CUEDC2, GZMM, ASPSCR1, ZDHHC24, ZNF771, MLST8, GPX4, RAC3, SPHK1, UBXN1, SLC12A4, MRPL23, EYA4, ST3GAL4, PTDSS2, FOXC2, ABHD14A, KAZALD1, DHRS12, CRTAC1, SIX1, RENBP, H2AC14,
MYL6B, ZNF428, AP4M1, SLCO2A1, OSBPL7, TSSC4, LYPLA2, KCNJ12, PHB2, ECI1, BCL7C, AGBL5, GPX1, CORO1B, NTN1, CISH, SPPL2B, UNKL, CXCR4, NRIP2, PITPNC1, GEMIN7, AKR7A3, HYI, LETMD1,
LFNG, DECR2, MYL5, B3GAT3, CXCL14, SNX17, FSD1, SDC4, LHX5, CCNJ, CD207, YJU2, PYCARD, CORO1A, CDKAL1, GPER1, KCNK12, SLC7A10, FLAD1, KAZN, ABHD17A, GPR68, HSD17B14, CCL24, CRLF1,
DLX6, ZNHIT2, PCBP4, PAOX, STUB1, ZNF785, CFAP410, PLA2G10, ZMYND10, FANCC, GPR37L1, NT5M, PPP1R37, UBAC1, ASAP2, SLC25A6, HMCES, NTN3, MFAP2, HLA-DQB2, MCRS1, TTLL1, MATK, PRSS53, NME4,
RPL13P5, GATA3, GFER, SCN10A, RFXANK, SRPX2, RHOB, ERCC2, ZNF787, ARPC4, MAPK3, TCTN1, WNT11, ATOH1, GBX2, TULP1, CLEC10A, MATN4, GPS1, RUVBL1, R3HCC1, TP53, BBLN, MAD1L1, PAX3,
TMEM222, WDR70, GATB, FN3K, NECAB3, ZCWPW1, CCNB1IP1, H2BC14, HCFC1R1, MXD4, IFT88, SMUG1, SIM1, ARHGEF5, ETV2, TRPC3, CHST12, ATXN2L, PCDHGA1, GBA1LP, MAP3K19, TRPM8, EPS8L1, TBC1D22A, AGMAT,
SERGEF, SSTR5, CCDC57, CYB561D2, COQ4, WDR18, PRR34, KCNJ9, H2AC18, FOXL1, MDK, CPQ, H2BC3, HEYL, TRRAP, HOXC8, PKIG, CEP131, RPS28, ZNF385D, INPP5D, THOC6, PSMB3, LGALS1, RAB13,
PRRG2, CDK6, HACD3, THAP4, CD1C, DEFA6, MAP4K2, INO80D, LHX1, NCOA2

Decreased expression (225):
RPL30, PHKB, EFCAB14, SMC4, SEC24D, DBT, BCHE, RPS24, LTN1, PLS1, MAPK1IP1L, RPS15, PAWR, NOAZFP, RPL39, HIPK1, MACIR, GGH, PLA2G12A, MYO5C, OTUD4, TAF1A, RYR2, MORF4L1, USP1,
KCND2, MYD88, ATRN, B4GALT4, MCFD2, NEK7, LIMK2, DOCK4, NUMB, DICER1, TAB2, INTS8, AGGF1, STIMATE, RCOR1, ANGEL1, SEC23B, N4BP1, DMXL2, BET1, VPS54, TNS1, PAPOLA, TEX2, YBX1,
IDS, EMC2, WDR26, HIVEP1, PITPNB, NGLY1, DPYSL3, SEC23A, SEC62, DMXL1, ANKS1B, ATP5PB, TDP2, RAD54B, RAD21, TFRC, SF3A1, EHHADH, RNF11, RPL39L, NLGN4X, RPS7, USP33, PLAAT1, SLC15A2,
CALB1, ATP10B, COX6C, RPLP1, SLC36A1, CMPK1, MLH1, RFPL1S, BNIP2, BTN2A1, RAB5A, RPS15A, CYP4B1, DUSP7, AOC3, ZZZ3, EIF3J, NEMF, SPAG1, PTPRO, DHX15, BAHD1, FMR1, MAP9, AQP2,
CYP39A1, DCP2, DEK, ACTR10, RPAP2, AFM, TMED7, UPK3B, HPSE, VCPKMT, HSD17B4, RPS27, TTTY15, ENGASE, PGM3, FBXL5, DDX46, MTERF3, RPL27, PPP1R12A, RUBCNL, RPL23A, INSIG2, HSPA13, OXSR1,
HK3, CSGALNACT2, GMNN, AK4, SYPL1, TM2D3, SRP9, VAV3, TYW2, TJP1, RASSF2, FIP1L1, MRPS10, KRIT1, RTF1, USO1, NRBF2, BUB1B, SLCO5A1, FBXO34, PRPF38B, GLS2, YTHDC1, USP32P2, PTDSS1,
GOLGA4, AKAP11, UQCRB, ATG3, TGOLN2, RAPGEF2, KLK10, MBTPS1, ACBD3, PSMD7, TMED5, COL11A1, CLPX, USP53, SLC35E2B, PDGFRA, RPS23, CLCC1, RHOT1, RPL9, LRRC2, PLAGL1, PID1, SERBP1, AUTS2,
HOOK1, PRRC2C, MMP16, CDYL, DDX5, MIA3, ARHGAP33, RTRAF, PPP1CB, HOXD3, CLDN1, RAF1, AP5M1, MYH4, GCH1, EPB41L4B, ZFR, L2HGDH, USP15, STXBP3, PKP2, RPS18, MAN1A2, LONP2, TUT7,
LGR4, TCFL5, SRSF11, EIF3M, KLK11, GTF2E1, GPSM2, AADAC, PJA2, PPM1B, AKTIP, GPM6A, ROCK1, KCNK1, WDR7, SSR1, PTPN13, MKKS, CAB39, ENPP2, ATXN3, RANBP9, FAM111A, RPS4X, PKNOX1

Gene list: BRD-K88016677
